Organism: Homo sapiens
Source: Harmonizome dataset Tahoe Therapeutics Tahoe 100M Perturbation Atlas
Set type: drug perturbation
Association: gene-drug perturbation associations by differential expression of gene following drug perturbation
Measurement: gene expression by RNA-seq

Increased expression (39):
HSP90B1, RPS6, TRIO, FTL, CD55, VIM, GBE1, MT2A, FNDC3B, TMSB10, SERPINE1, B2M, PABPC1, GOLGA4, EFNA5, GNPDA1, OGA, ASPH, DSCAM, PTMA, TXNRD1, NDRG1, ELL2, GAPDH, RTN4,
ITGB1, RPS8, RPLP1, ERO1A, SLC38A2, RLF, NAMPT, APLP2, NAV2, ERRFI1, HSPA5, RPLP2, MMAB, KYNU

Decreased expression (57):
- ROBO2 (roundabout guidance receptor 2)
- NKD1 (NKD inhibitor of Wnt signaling pathway 1)
- UBC (ubiquitin C)
- MAML2 (mastermind like transcriptional coactivator 2)
- ZBTB20 (zinc finger and BTB domain containing 20)
- IMMP2L (inner mitochondrial membrane peptidase subunit 2)
- TCF7L2 (transcription factor 7 like 2)
- FN1 (fibronectin 1)
- ACTN4 (actinin alpha 4)
- RNF213 (ring finger protein 213)
- RIGI (RNA sensor RIG-I)
- GPC6 (glypican 6)
- SNX9 (sorting nexin 9)
- JMJD1C (jumonji domain containing 1C)
- NUP58 (nucleoporin 58)
- HERC4 (HECT and RLD domain containing E3 ubiquitin protein ligase 4)
- PARD3 (par-3 family cell polarity regulator)
- LMO7 (LIM domain 7)
- PPFIBP1 (PPFIB scaffold protein 1)
- CEMIP (cell migration inducing hyaluronidase 1)
- TBC1D22A (TBC1 domain family member 22A)
- CCNI (cyclin I)
- CDC42BPA (CDC42 binding protein kinase alpha)
- PTK2 (protein tyrosine kinase 2)
- MACF1 (microtubule actin crosslinking factor 1)
- RBM25 (RNA binding motif protein 25)
- COL5A2 (collagen type V alpha 2 chain)
- RPS16 (ribosomal protein S16)
- LDHA (lactate dehydrogenase A)
- WAC (WW domain containing adaptor with coiled-coil)
- RPL23 (ribosomal protein L23)
- ITGA6 (integrin subunit alpha 6)
- RUNX1 (RUNX family transcription factor 1)
- CARD16 (caspase recruitment domain family member 16)
- RPS27A (ribosomal protein S27a)
- HSP90AA1 (heat shock protein 90 alpha family class A member 1)
- PKM (pyruvate kinase M1/2)
- BIRC6 (baculoviral IAP repeat containing 6)
- TAS2R14 (taste 2 receptor member 14)
- NAP1L1 (nucleosome assembly protein 1 like 1)
- JARID2 (jumonji and AT-rich interaction domain containing 2)
- COL6A3 (collagen type VI alpha 3 chain)
- ATP2B1 (ATPase plasma membrane Ca2+ transporting 1)
- SLC2A3 (solute carrier family 2 member 3)
- PRKCA (protein kinase C alpha)
- GRB10 (growth factor receptor bound protein 10)
- ZNF292 (zinc finger protein 292)
- KMT2E (lysine methyltransferase 2E (inactive))
- STAG2 (STAG2 cohesin complex component)
- ANXA2 (annexin A2)
- TFG (trafficking from ER to golgi regulator)
- DOCK4 (dedicator of cytokinesis 4)
- PGK1 (phosphoglycerate kinase 1)
- AGAP1 (ArfGAP with GTPase domain, ankyrin repeat and PH domain 1)
- RPS3 (ribosomal protein S3)
- PDE4D (phosphodiesterase 4D)
- DST (dystonin)

Gene list: Rifaximin_NCI-H596
Rifaximin perturbation in NCI-H596 cell line (Tahoe Therapeutics)
